Organism: Homo sapiens
Source: Enrichr library L1000 Kinase and GPCR Perturbations
Set type: genes differentially expressed after knockdown, knockout, mutation or overexpression of the named gene
Resource: https://clue.io/

Up-regulated or higher (300):
A4GALT, ABCC5, ACKR2, ACTR3, ADCY1, ADCYAP1R1, ADGRB3, ADORA3, ANKRD2, ARL4D, ARL5A, ASAP3, ASCL3, ATF6, ATP1B2, ATXN2, BCAT2, BMP7, BRD7P3, C8orf33, CADM3, CASK, CBLB, CC2D1A, CCHCR1,
CCIN, CCL1, CCNJL, CCR3, CCR8, CD160, CD53, CDC42EP4, CEP15, CFAP70, CFAP74, CHRNE, CIAO1, CLN3, COL9A1, COPE, COX7C, CPNE6, CRX, CRY1, CSNK1G2, CYP2U1, CYP46A1, DARS2, DCHS2,
DDX42, DHX32, DISC1, DKFZP434A062, DLGAP2, DNAAF1, DNAH6, DRD3, DSTN, DUX1, DYNC1LI2, E2F6, ECE2, EFNA5, EIF5B, ELOVL5, EPHX3, ESR2, ETFA, ETV3, EXTL3, FAHD2A, FAM106A, FAM215A, FAM234B,
FAS, FASLG, FER1L4, FHIP2B, FKBPL, FMO6P, FN3K, FOXP3, GATA1, GDPD2, GFI1B, GFOD1, GFRA3, GH1, GLRX3, GNAO1, GOSR2, GPC4, GPM6B, GPR31, GREB1L, GRIK3, GRIN2C, GRK1, GRM4,
GTF3C4, GUCY1A2, H3C6, HBS1L, HDLBP, HLA-DOA, HNF4A, HNRNPU, HS6ST1, IDI2-AS1, IFNA10, IFNA21, IKZF1, IL17A, IL19, ILRUN, INTS3, ISCU, ITPKC, JPH2, KCNA6, KCNE5, KCNG1, KCNIP1, KCTD17,
KDM6B, KIAA1654, KIFC3, KIR3DL1, KLF15, KLHL4, KRT33B, KRT37, KRT38, KXD1, LAP3, LCN1, LHX2, LILRA4, LOC100131825, LOC100288594, LOC100506571, LOC100506935, LOC145678, LOC92249, LRRN2, LY6H, LYRM4, MAMLD1, MAP2K2,
MAU2, MBD2, MBD3, MELTF, MFSD6, MLXIPL, MMP25, MOS, MRPL4, MS4A5, MT4, MTMR12, MTNR1B, MYO3A, NBR2, NCLN, NCS1, NEUROG3, NHP2, NPIPB3, OGFR, OPCML, OR1F2P, OR2H2, OR6A2,
OR7A10, OS9, OXCT1, P3H1, PABPN1, PAPPA2, PCDH1, PCDH8, PCDHGA3, PCNX1, PDCD11, PEX14, PGK2, PIWIL2, PKDREJ, PLA2G6, PLAAT2, PLCD1, PLEKHH3, PLPBP, POLL, POM121L2, PRKAB2, PRKAR1B, PRPS1,
PRR3, PRSS23, PRSS53, PSG1, PSMD4, RAB27A, RAB3IL1, RAI1, RASA3, RBFA, RBM10, RDH8, RELA, RGR, RIOX1, RNF40, RPP38, RPS12, RPS6KA6, RSRC2, RTF1, RUVBL2, S100A5, SAMD4A, SCAP,
SEC31B, SEC61B, SEMA6D, SH2D3C, SH3BGR, SIGLEC8, SIK3, SIRT5, SIT1, SIX1, SLC12A4, SLC12A9, SLC14A2, SLC22A14, SLC26A1, SLC26A10P, SLC26A2, SLC7A10, SLCO1C1, SLTM, SMARCD2, SMC6, SMG6, SMIM2, SND1-IT1,
SNRPA, SOCS7, SRGAP3, SRRM2, STAT5A, SUPT5H, SYT12, TASL, TBL2, TCF12, TCP11, TFAP4, TMCO6, TMEM115, TMEM161A, TMEM259, TMEM8B, TNFRSF13B, TNK1, TNPO2, TOMM40, TPM3, TRIB1, TRIO, TRMU,
TSEN2, TSHB, TSKS, TYRO3, UBE2D3, UBQLN4, UGGT2, ULK4, UPK2, VDAC1, WDR48, WDR59, WWOX, XYLT2, YJU2B, YWHAH-AS1, YWHAQ, ZER1, ZKSCAN5, ZNF14, ZNF335, ZNF446, ZNF646, ZNF767P, ZSWIM1

Down-regulated or lower (300):
CDX4, THAP9, NRXN1, MRPL20, IVNS1ABP, GRHPR, PRKX, TMEM62, ZNF45, SMARCA1, IL12RB2, PDGFB, ZNF205-AS1, NGRN, HAT1, NF2, INS, DOC2B, AMH, CELA2B, GTSE1, NUP160, TSPAN7, CRISP1, DAPK1,
TFEC, EXO1, CCDC30, ANKRD1, PKD1L1-AS1, ADGRB2, RTEL1, FOXE3, METTL4, PAPOLG, GAPDHS, APC2, TARDBP, TCFL5, C11orf58, NSF, MYOF, FUT6, LBR, SON, PARP4, PKNOX1, ARHGDIG, RASSF7, TREX1,
MDFIC, RNF41, DOK4, ID2B, ZNF226, BET1L, AGR2, TUBA4A, H4C5, PTGIR, PRPF4, GNAI3, PPP1R17, SIVA1, SIM1, PHEX, HSPA8, MST1L, ACSL5, FOXJ3, PITPNB, GLYAT, HOXA1, NBN, LATS1,
SRSF8, EBLN2, GRM1, LCAT, DOP1A, E2F4, ARMC7, TTR, TSPAN1, NFYC, LACTB2, MVD, VPS13C, ITGA2B, RUSC2, OR2H1, CDY1, PHF2, TUT1, KIF22, RNH1, H2AX, ZNF821, ZBTB18, ZNF155,
ZMYM4, KDM4D, TLR1, TFAP2B, DGKZ, BTN2A3P, LINC00474, CRYZ, MATCAP2, TDRD1, MARK2, MYCNOS, STX3, TEX28, DMAC2L, EIF3F, STAT5B, NMNAT2, TGFB1, IAPP, ZBTB3, NRIP1, BRCA2, LSM5, RHBDD3,
SETD4, MAP3K12, ARHGAP24, ITGA2, H4C7, NPHP4, MIS18A, GFM1, NAGLU, HROB, PLEC, LMF2, HTR4, CCDC28A, CEP131, PIDD1, CELA2A, RNF187, BIRC5, BLOC1S1, DDX56, PTS, WDFY3, CCDC22, TRAIP,
ATP6V1D, PRKACG, POLD1, DACH1, NUP54, TRAV8-3, BTC, VBP1, EEA1, KRT83, WDR62, ENOPH1, OR5I1, CDC20, NKX6-1, PARD6B, GBE1, H2BC15, EXD2, FRMD4A, ABCA11P, CLEC11A, KIRREL1, STUB1, ELAC1,
GPR135, TNP2, ICAM5, MPHOSPH10, TXK, PHACTR4, APPBP2, MAPK13, MKRN7P, PIMREG, TOPBP1, ACAT2, VPS26C, GABPA, GPR68, MIS18BP1, FBXL5, RHOT1, CAPN10, PTPN1, RSBN1, STXBP2, SNX4, PIK3CG, TMCO1,
SCYL3, DUSP3, SLC67A1-AS, KIF20B, STAT2, TLX3, CENPS, LOC100294145, THNSL1, RBM22, DYNC1I2, HIF1A, TLL1, CFTR, CPS1-IT1, UBA7, PRUNE1, DAZAP2, NPR2, SRPK2, ZBTB7C, PARVA, MYH6, GMEB1, IFI44,
RBBP9, RAB3GAP2, ATP6V0D1, NLRP3, CALY, ALX4, ST3GAL6, EHMT2, SMC1A, ADRA1A, NSUN7, SPR, BMP4, SAE1, SP100, ACACA, PISD, INPP5E, GDNF, SLC4A8, MTNR1A, NKRF, ZCCHC14, GGT5, SCRG1,
CNN1, MMP27, NT5DC3, WNT1, TRIM48, JPT2, SERF2, HTR7, ZNF175, PSME2, RDH11, MAT2A, ZNF706, TUB, GPR27, RPN1, RASSF2, MYCN, MGMT, SPHK2, OR2J2, STAG3, CLDN18, ATOSB, SOX3,
SFI1, ACKR5, SLC24A1, RENBP, TGIF1, RAB3D, PCNT, RAB40C, PNLIP, PRMT7, NPHS1, LMO7, IL33, MAT2B, API5, GRM8, SERPINB10, CRB1, KRTAP1-3, SLC25A30, KIF2C, DRC8, MAT1A, HMGCR, C14orf93

Set: NRBP2 knockdown 96h HT29
